Organism: Homo sapiens
Source: Enrichr library RNAseq Automatic GEO Signatures Human
Set type: genes differentially expressed between conditions of a GEO RNA-seq study

Up-regulated or higher (250):
AGPAT3, AREG, TOB1, PCBD1, JMJD6, COX7B, ADAMTS1, SOX7, GPD1, CDKN1A, ELOVL5, JUND, ACSL1, TENT4A, PPP2R5A, CYP1B1, ABHD6, MRM3, EVA1C, MTATP6P1, TMEM47, METRNL, PIM3, IL17RC, MYH11,
MUCL1, ADGRG6, TPD52L1, FASN, SLC39A8, CEBPA, HK1, CIDEA, ABHD14B, DLL1, BLVRB, UQCRFS1, PDK4, RNF125, COX7C, ECI1, ALDH9A1, ACADVL, RETSAT, MTCO1P12, CCDC86, MATN2, RCL1, CYC1, KLHDC8B,
SLC25A25, MTRNR2L1, SEMA3G, ACSL5, BHLHE40, ALDH2, CSRNP1, SELENBP1, EGR2, BTD, ATP5F1B, FOSB, TMEM91, GGTA1P, RTN3, CYB5A, MT-ATP6, MT-ATP8, UQCRB, HSPB8, DNAJA4, JUNB, AVPI1, IER2, MT-ND2,
ANGPTL4, PEBP1, IDI1, MT-ND6, KLF4, NDUFV1, RP11-568K15.1, SLC25A23, ACO1, TPPP3, CHCHD10, MT-CO3, PPARG, ORAI1, PLPP1, ICOSLG, ENSA, ATP5ME, COX8A, BCL6, KLB, SYNM, CRACDL, CNTFR, MICOS13,
GPX4, MTND1P23, UQCC5, MOGAT1, PC, DHRS11, NRARP, DUSP1, CRYAB, GRPEL1, MTRNR2L11, UQCRC2, MT-ND1, ZFP36, NOP16, SLITRK4, MYEOV, ECRG4, PLA2R1, KCNK5, LMNA, PEX16, AACS, EGR1, ATP5F1D,
MAP2K3, CFD, NNAT, DGAT2, ATF3, CYP27A1, BAIAP2, CITED2, FITM2, ESRRA, MRPL54, COX5B, FOXC1, PLAAT3, ADAM15, KLF2, NFIL3, MPC2, MEIS2, ACSS3, NDUFA1, IRX3, PPARGC1A, DHRS7B, ANO1,
JADE1, MT-CO1, DUSP2, CH507-42P11.8, PLIN4, KGD4, ETFDH, ID1, GSTK1, ZNF385D, MYC, TRIB1, RGS2, PPP1R1B, NR4A1, ACADS, ACAD9, PI16, PMVK, GPT, EIF3K, SLC25A6, EML2, BTG2, PLIN2,
RPH3AL, IL34, ABCC3, DHRS3, RORC, CCNH, EFNA5, MGST2, WBP2, CRACR2B, TCEA3, FA2H, PECR, MT-ND5, LGALS3, HADHA, MVD, TGFBR3, SCRN2, MT-CYB, SPRY2, GATA6, ALOX15B, DCD, PPP3CA,
INSIG1, H2AJ, PALMD, IRS2, THRSP, APOD, MTRNR2L8, FOS, MTRNR2L10, IRX6, SOCS3, ITGA7, TTC38, HBEGF, SLC43A1, AFG3L2, PPP1R15A, CEBPD, CRAT, TF, BAG1, NCOA7, GCHFR, MT-ND4, PLEKHG6,
MAOA, MT-CO2, CLYBL, MT-ND3, AGFG2, CHADL, RILP, SAA1, NTRK2, ACAT1, ABCA3, ACSS2, ACKR1, MT-ND4L, C2CD2, CHP1, TBC1D4, TOMM7, MAFF, ALDH1L1, MCF2L, ACACB, NR4A2, EFNB2, PPTC7

Down-regulated or lower (250):
KRABD3 MED20 MAP4K4 SKP2 P3H1 CENPO IGF2BP2 LINC00680 MTBP G2E3 ZNF562 PARP1 MORC4 SMS LTBP1 ANKRD13B CCDC30 BTBD7 GNPDA1 ZNF281 ZNF813 DYRK2 UBTD2 POGLUT1 FAM227B
FRK ZNF785 TRPM7 CFAP43 CNOT6 SLC7A8 AL023806.1 HDIP1 ZFP1 ZFP90 RAD51AP1 RPAP2 MED12L F2RL2 CCNE2 TMEM117 SORL1 PAWR ZNF713 NUP62 ZNF528 TRIM5 CBX2 COL5A2 ORC4
POGLUT2 ARID3B TP53INP1 CIP2A ZC3H4 CALB1 CNNM4 KIF18A ME2 ZNF383 COL27A1 MFAP2 NBPF1 PDGFA CASP2 FBXO15 ZNF738 C18orf54 LMLN COL5A1 ZNF286A FERRY3 ZNF605 ZNF28 MIPOL1
C21orf91 HSDL1 RECQL ZSCAN32 ZFP14 TEX9 STON2 XRCC2 WNT5A GJC1 SORCS2 ZNF624 ZNF678 ZNF92 ARPC5 SOX4 ZNF480 TNFSF10 ZNF347 KPNA5 ELFN1 GTF2IRD1 BMP1 GNG4 ZNF391
SH3GL3 MMP11 ZNF260 SYCP2L ZNF623 SPAG5 SPDL1 KIAA1328 LRP8 ERC2 TBC1D8B SUPT3H MTSS1 JPT1 DROSHA STAT2 FSIP2 ZNF616 PLXDC1 RAG1 XPR1 ZFP69B PGM5P2 VHL FANCI
PRR11 GINS1 TCF3 SMARCD1 ZNF75A CDH3 SPAST RCC2 VSIG1 STMN1 PDIA4 KIDINS220 SPINK9 FZD2 SFR1 CMTR2 TMEM132A RP11-722G7.1 TRAM2 GOLGA6L9 TBC1D32 ZSCAN30 ANGEL2 TTK EIF2AK2
FANCC PPT1 BLM FMNL3 DUXAP9 DRC11 SLC25A24 TOP2A APP BMF BCAR3 CDK19 PACC1 CFAP20DC PTK7 NAV2 ADAR PRDM11 UBE2Q2P1 SKA2 USP49 CEP290 ZNF200 LRRC37A6P FSTL4
PCBP3 CDH8 PARP11 NEDD1 TIA1 TUBB3 KIF18B RNF2 HMGA2 FAM169A DNAH14 BUB1B GTF2A1 PHEX GTF2IP20 DLGAP3 ZNF124 GJB6 NINL PFN1P2 SCRN3 EXO5 CHML DNMT3A SLC6A11
ASTN2 NEMP1 ORAI2 ODF2L CEP135 ZNF641 HMGB3 FAR1 INTU CCDC14 SFT2D2 CDH24 ZFP30 PABIR2 NEDD4 FAM161A CUL4B DHX57 C4orf46 EFHC1 GINS4 RCN2 FAM111B PDE7A NPNT
KIF3C FBXL2 CFAP54 MTNAP1 ZNF322 C17orf75 ZNF556 UXS1 CYB5R5 BLOC1S6 KLRD1 SLCO1A2 ATP9B CCDC122 ZNF606 ZNF532 OBI1 PUS7L FANCF LPCAT1 TIGD1 RP11-536C10.3 PRDM7 NREP ADAMTS14

Gene list: Characterizing Patterns Basal Carcinomas GSE125285 1
Study: GSE125285
